Gene list: CPC020 A375 6H-mefloquine-10.0
Species: Homo sapiens
Database: Enrichr library LINCS L1000 Chem Pert
Set type: genes differentially expressed after treatment with a drug or compound
Resource: https://clue.io/

Up-regulated or higher (16):
- ANKRD12 (ankyrin repeat domain 12)
- C6orf62 (chromosome 6 open reading frame 62)
- AQP1 (aquaporin 1 (Colton blood group))
- EP300 (EP300 lysine acetyltransferase)
- AMZ2 (archaelysin family metallopeptidase 2)
- HSPH1 (heat shock protein family H (Hsp110) member 1)
- IGHM (immunoglobulin heavy constant mu)
- AICDA (activation induced cytidine deaminase)
- DICER1 (dicer 1, ribonuclease III)
- DCUN1D4 (defective in cullin neddylation 1 domain containing 4)
- PTK2B (protein tyrosine kinase 2 beta)
- BICD2 (BICD cargo adaptor 2)
- GPRASP3 (G protein-coupled receptor associated sorting protein family member 3)
- CEP97 (centrosomal protein 97)
- ARID4B (AT-rich interaction domain 4B)
- SYNGR3 (synaptogyrin 3)

Down-regulated or lower (12):
ARID4B, ATP2B1, BZW1, DTX2, HAVCR1, IGF1R, IL22RA1, ITGA8, KAT8, LDAH, NCAPD2, RADX
